Gene list: CPC002 HA1E 6H-bromocriptine mesylate-10.0
Species: Homo sapiens
Database: Enrichr library LINCS L1000 Chem Pert
Set type: genes differentially expressed after treatment with a drug or compound
Resource: https://clue.io/

Up-regulated or higher (87):
CBLL1, ADRA1A, SOD2, BMP1, KDM5B, PLXNA1, C5, PPFIBP2, LSM14A, TACR1, CDC14A, HUNK, CPD, ANK1, DTX2, ZNF646, SOX11, BRD3OS, SIKE1, CBLB, RFPL2, IRS4, WNT7A, RPL18, CALCRL,
IL16, ABI2, AKAP13, THAP9, MTMR7, MAP2K2, MLEC, MACROH2A1, MARS1, CARHSP1, REEP4, ADH5, IRF1, ITCH, IGHM, PIP, PPP1R14B, SLC29A1, USP15, SPINK2, H2AX, EDA2R, PRKCI, PLSCR2, SRC,
GH1, CEP76, PIP4K2A, OGT, HUS1, NCR3, KLHL26, HSPG2, HHLA1, IMPDH1, SLC25A13, ASRGL1, KIF22, DYNC1LI2, SLC3A2, KCNJ5, RPA1, TAPBPL, NPEPL1, WSB2, SSTR3, IFT122, L1CAM, TAFAZZIN, HTR3A,
KLHL9, MEIS3P1, NBR1, PKLR, NR4A3, HTR2C, EPS15, RREB1, WASHC3, PVR, TJAP1, PAN2

Down-regulated or lower (37):
AKR1C1 ARHGAP25 ARHGEF7 ARID1A ARPP19 ASAP3 ATF7IP ATG12 ATG3 ATP2B3 BABAM2 BCAT1 BCL7A BCLAF1 BDH2 BNC1 CACNB1 CALCB CDC42BPA CIB2 CMPK1 COL8A1 CPNE3 CPS1 CPS1-IT1
DHRS2 DNAL4 DPY19L4 GCAT GM2A GOLPH3 HFE IGL PLXND1 PVRIG SPAG7 ZNF862
